PRELID3A
Homo sapiens, CM4AI KOLF21J CRISPRi Gene Perturbation Atlas, Harmonizome

Up-regulated genes (271):
DMRT2, TCHH, RRS1, APOL6, NTF3, FRMPD1, GCSAM, OR2AG2, UGT2B4, LONP1, B3GNT8, LRRC3, ZNF843, LYLDT1, COX8C, PRKRIP1, LRRC25, ATP5MK, NAALADL2, CDKN1B, MS4A4A, FAM171A1, VPREB3, TCF7, CSRNP2,
XCL1, PARD3, WFDC13, TBL1X, CIROZ, CACNA2D1, NAA80, FOXP3, AGPAT3, PKP3, MBD5, TPPP, PGBD2, IZUMO4, H3-7, GPR26, CCDC116, CCR6, LRRC8D, HUS1B, THAP10, NUTM2A, MRLN, CTRB1, MSMP,
RIMS2, CCDC154, TGFB3, PLET1, LORICRIN, CATSPERB, AGBL3, SDCCAG8, FGD2, KCNS2, PAGE4, PI16, TEX53, RGS11, SUMO4, SWT1, HTR1B, BIRC3, IFNK, ACE2, ATOH8, PCDHGA2, ATE1, POMC, MAGED4,
LRRC43, MAEL, ZNF48, CPSF6, KCNK15, ATP2B4, STAB1, SLC22A25, NFILZ, AKIP1, GPR37L1, AMHR2, KLHL17, SLC22A14, SHD, OLFML1, COXFA4L2, PRSS36, ITGA8, LRFN5, NPPC, AQP7, SUCLG1, TAS1R1, PTGFR,
SLC39A5, SHE, TAS2R10, OR14A2, PVALEF, MTTP, ENTPD8, TOPAZ1, ARRDC4, KPTN, PHF24, CXCR6, IDO2, TMEM222, NUDT15, BNC1, ZACN, PEDS1, LOC124906892, C1orf74, ILRUN, TBATA, NTSR2, ZER1, AOC3,
TPPP3, SAMTOR, DNAH2, GPR151, PLCD3, PARP3, MEAK7, KLK6, SAA2, RHOJ, RXFP1, MROH2B, PPP1R2C, CCDC92, DBH, SCN1B, RORA, TGM7, DUSP10, ARHGEF15, COMP, GAPDH, MLN, ETNPPL, EVPL,
MROH5, S100G, C9orf57, GCDH, RTN4RL1, LIPI, MSX2, VRK2, CBS, RHBG, GPR132, CLEC4G, TOP6BL, NTSR1, SLC46A1, ARFGEF2, PF4V1, TSKS, APOH, LILRB3, CPHXL, PTP4A1, KCNH1, KCNK9, STOML3,
CSNK2A2IP, CX3CR1, CCDC159, TOP1MT, MARK1, SRL, TNFSF8, SERPINB3, KCNA7, TMEM229A, SACM1L, BMP3, KCNJ1, MEOX1, FAIM2, PSG9, ADAMTS9, ATP6V0D2, POTEI, BBIP1, MTRES1, ZIM2, NEMP2, LMNTD2, FOXC2,
AQR, MAGEA2B, PTGER2, AKR7L, FAM228A, GFY, HNF4A, LIPF, NCF1, CSHL1, CACNA1I, MMP28, PTPN22, PPBP, AADACL3, BTNL8, ALS2CL, F13B, ATOH1, CLEC1B, MKLN1, REEP6, LRRC32, INSYN1, PDYN,
RPL3L, CYP2C18, GOLGA6B, SNTA1, PALM2AKAP2, UQCRFS1, TSSK6, HES7, ADAM2, OR10A2, LPCAT3, GATAD2A, PPP1R14C, EDN3, SH2D6, IL1R1, DPP9, GPRC5D, CASTOR2, APOA5, FCER2, SLC36A2, CHRNB3, GRAPL, KLRB1,
PCDHGB4, NR1I3, MAG, ITGA10, SLCO1C1, ABCC12, NMBR, CALHM1, CPNE5, HRCT1, ZNF492, HFE, MARCOL, CYP2F1, TNFSF13B, PRB1, DES, MYORG, IL2RB, SLC36A3, NPIPB9
